Set: CPC006 HT29 6H-tpca-1-10.0
Species: Homo sapiens
Database: Enrichr library LINCS L1000 Chem Pert
Set type: genes differentially expressed after treatment with a drug or compound
Resource: https://clue.io/

Up-regulated or higher (45):
- CCL25 (C-C motif chemokine ligand 25)
- EPN2 (epsin 2)
- EDA (ectodysplasin A)
- ERLIN1 (ER lipid raft associated 1)
- SNCA (synuclein alpha)
- SLC30A10 (solute carrier family 30 member 10)
- ACTN2 (actinin alpha 2)
- SLC29A1 (solute carrier family 29 member 1 (Augustine blood group))
- DCAF10 (DDB1 and CUL4 associated factor 10)
- CDH3 (cadherin 3)
- JUN (Jun proto-oncogene, AP-1 transcription factor subunit)
- ITGB6 (integrin subunit beta 6)
- IL17RC (interleukin 17 receptor C)
- TRIM13 (tripartite motif containing 13)
- PKP3 (plakophilin 3)
- MAIP1 (matrix AAA peptidase interacting protein 1)
- C5 (complement C5)
- LINC00472 (long independently transcribed non-coding RNA 472)
- PTGDR (prostaglandin D2 receptor)
- PLXDC1 (plexin domain containing 1)
- ADAM18 (ADAM metallopeptidase domain 18)
- RFX1 (regulatory factor X1)
- SLC38A6 (solute carrier family 38 member 6)
- PLXNA1 (plexin A1)
- MNAT1 (MNAT1 component of CDK activating kinase)
- NTRK2 (neurotrophic receptor tyrosine kinase 2)
- AMPD1 (adenosine monophosphate deaminase 1)
- GRID2 (glutamate ionotropic receptor delta type subunit 2)
- ADH5 (alcohol dehydrogenase 5 (class III), chi polypeptide)
- DNAJC6 (DnaJ heat shock protein family (Hsp40) member C6)
- SIKE1 (suppressor of IKBKE 1)
- PLXNB1 (plexin B1)
- SLC22A1 (solute carrier family 22 member 1)
- CDC14A (cell division cycle 14A)
- PLSCR2 (phospholipid scramblase 2)
- PRKAG2 (protein kinase AMP-activated non-catalytic subunit gamma 2)
- COL4A3 (collagen type IV alpha 3 chain)
- ITGB5 (integrin subunit beta 5)
- ARFGEF1 (ARF guanine nucleotide exchange factor 1)
- CDHR1 (cadherin related family member 1)
- CA14 (carbonic anhydrase 14)
- RPL18 (ribosomal protein L18)
- PTPRC (protein tyrosine phosphatase receptor type C)
- KIFC3 (kinesin family member C3)
- ASRGL1 (asparaginase and isoaspartyl peptidase 1)

Down-regulated or lower (30):
NPBWR2, NOS3, PRPF18, ADAMTS2, CD80, FAM149B1, FAM149A, EED, BTN2A2, CA12, LINC01565, EPS8, HLA-DRA, LAMA3, CARMIL1, CAPZA1, ALX3, NCK2, LAX1, HLA-DMA, MTCL1, SH3BP5, AMDHD2, AKR1B1, ICAM3,
NPRL2, PMP22, TUBB6, CD84, BZW1
